# TAK-733_SW 1088

Organism: Homo sapiens
Source: Harmonizome dataset Tahoe Therapeutics Tahoe 100M Perturbation Atlas
Set type: drug perturbation
Association: gene-drug perturbation associations by differential expression of gene following drug perturbation
Measurement: gene expression by RNA-seq

TAK-733 perturbation in SW 1088 cell line (Tahoe Therapeutics)

Increased expression (100):
COL6A3, IGFBP3, TGFBI, MYH9, HSP90B1, GAPDH, FN1, HLA-B, COL5A1, VEGFA, HSPA5, CALR, NDRG1, ERRFI1, B2M, NRXN3, ZC3HAV1, VIM, ENO1, CANX, LOC112694756, CD44, LOXL2, PLEC, KCNMA1,
EEF2, SOD2, P4HB, TIMP3, SEC31A, FLNA, PLOD2, CALU, PDIA6, ANXA2, FNDC3B, F3, CXCL8, PHLDA1, SPTBN1, TRIO, CALD1, TTC3, COPA, MACF1, RABGEF1, HILPDA, P4HA2, HLA-C, STC2,
HIP1, COL6A2, ITGA2, PDIA3, ITPR1, EXT1, LAMC1, INTS6, HDLBP, BHLHE40, SLC2A1, GOLGB1, SDC4, ITGA5, TMED2, GRB10, HPCAL1, AHNAK, ABL2, SAMD4A, PALM2AKAP2, MAP4K4, MLEC, GLG1, P4HA1,
LRRFIP1, ARRDC3, HYCC1, GFPT1, RIGI, HDAC9, CADM1, LDHA, JARID2, ANO6, SRRM2, STC1, RAB1A, SEC24D, CAPN2, PKM, ITGA3, PRELID2, YWHAE, HIPK2, CTSB, VEGFC, HOOK2, ACTN1, HIVEP2

Decreased expression (100):
- MT2A (metallothionein 2A)
- PTMA (prothymosin alpha)
- MT1X (metallothionein 1X)
- PDE10A (phosphodiesterase 10A)
- RPS24 (ribosomal protein S24)
- SMYD3 (SET and MYND domain containing 3)
- NALF1 (NALCN channel auxiliary factor 1)
- PCCA (propionyl-CoA carboxylase subunit alpha)
- EFNA5 (ephrin A5)
- PDE4D (phosphodiesterase 4D)
- SRSF11 (serine and arginine rich splicing factor 11)
- SERPINE1 (serpin family E member 1)
- NUCKS1 (nuclear casein kinase and cyclin dependent kinase substrate 1)
- ITFG1 (integrin alpha FG-GAP repeat containing 1)
- KMT2E (lysine methyltransferase 2E (inactive))
- MAML3 (mastermind like transcriptional coactivator 3)
- RBM25 (RNA binding motif protein 25)
- MNAT1 (MNAT1 component of CDK activating kinase)
- ZNF292 (zinc finger protein 292)
- SPATS2L (spermatogenesis associated serine rich 2 like)
- DST (dystonin)
- RPL32 (ribosomal protein L32)
- RPL26 (ribosomal protein L26)
- LCORL (ligand dependent nuclear receptor corepressor like)
- ANLN (anillin, actin binding protein)
- ADAMTS6 (ADAM metallopeptidase with thrombospondin type 1 motif 6)
- MATR3 (matrin 3)
- IARS1 (isoleucyl-tRNA synthetase 1)
- RTN4 (reticulon 4)
- BRAF (B-Raf proto-oncogene, serine/threonine kinase)
- LRBA (LPS responsive beige-like anchor protein)
- HNRNPU (heterogeneous nuclear ribonucleoprotein U)
- GNAS (GNAS complex locus)
- PRKG1 (protein kinase cGMP-dependent 1)
- PAN3 (poly(A) specific ribonuclease subunit PAN3)
- PTN (pleiotrophin)
- WDPCP (WD repeat containing planar cell polarity effector)
- ANKRD33B (ankyrin repeat domain 33B)
- RPS2 (ribosomal protein S2)
- SLC38A1 (solute carrier family 38 member 1)
- FRMD6 (FERM domain containing 6)
- PTPN12 (protein tyrosine phosphatase non-receptor type 12)
- SCD (stearoyl-CoA desaturase)
- ROCK2 (Rho associated coiled-coil containing protein kinase 2)
- OSBPL9 (oxysterol binding protein like 9)
- DOCK7 (dedicator of cytokinesis 7)
- MSI2 (musashi RNA binding protein 2)
- TM9SF3 (transmembrane 9 superfamily member 3)
- JMJD1C (jumonji domain containing 1C)
- RPLP2 (ribosomal protein lateral stalk subunit P2)
- BCAS3 (BCAS3 microtubule associated cell migration factor)
- ZEB1 (zinc finger E-box binding homeobox 1)
- PSD3 (pleckstrin and Sec7 domain containing 3)
- RPL11 (ribosomal protein L11)
- RSF1 (remodeling and spacing factor 1)
- H3-3B (H3.3 histone B)
- PPIG (peptidylprolyl isomerase G)
- ZMYND8 (zinc finger MYND-type containing 8)
- RBM6 (RNA binding motif protein 6)
- FAF1 (Fas associated factor 1)
- CKAP2 (cytoskeleton associated protein 2)
- PFN1 (profilin 1)
- EZR (ezrin)
- NT5C2 (5'-nucleotidase, cytosolic II)
- NSMCE2 (NSE2 SUMO ligase component of SMC5/6 complex)
- CXCL3 (C-X-C motif chemokine ligand 3)
- EPS8 (EGFR pathway substrate 8, signaling adaptor)
- MPG (N-methylpurine DNA glycosylase)
- CNOT2 (CCR4-NOT transcription complex subunit 2)
- CSE1L (chromosome segregation 1 like)
- RNF216 (ring finger protein 216)
- MED13L (mediator complex subunit 13L)
- TFDP2 (transcription factor Dp-2)
- RORA (RAR related orphan receptor A)
- PHKB (phosphorylase kinase regulatory subunit beta)
- GPCPD1 (glycerophosphocholine phosphodiesterase 1)
- AUTS2 (activator of transcription and developmental regulator AUTS2)
- ERC2 (ELKS/RAB6-interacting/CAST family member 2)
- RASA2 (RAS p21 protein activator 2)
- FAM133B (family with sequence similarity 133 member B)
- TPD52 (tumor protein D52)
- NIPBL (NIPBL cohesin loading factor)
- EVI5 (ecotropic viral integration site 5)
- DCP2 (decapping mRNA 2)
- SREK1 (splicing regulatory glutamic acid and lysine rich protein 1)
- QKI (QKI, KH domain containing RNA binding)
- RFWD3 (ring finger and WD repeat domain 3)
- CD55 (CD55 molecule (Cromer blood group))
- RFC3 (replication factor C subunit 3)
- RPLP1 (ribosomal protein lateral stalk subunit P1)
- ROBO2 (roundabout guidance receptor 2)
- DAB2 (DAB adaptor protein 2)
- RBM27 (RNA binding motif protein 27)
- BTBD9 (BTB domain containing 9)
- NUBPL (NUBP iron-sulfur cluster assembly factor, mitochondrial)
- LNPK (lunapark, ER junction formation factor)
- LUC7L3 (LUC7 like 3 pre-mRNA splicing factor)
- STRN3 (striatin 3)
- HMGB2 (high mobility group box 2)
- PSMA7 (proteasome 20S subunit alpha 7)
